Organism: Mus musculus
Source: Enrichr library Gene Perturbations from GEO
Set type: genes differentially expressed after knockdown, knockout, mutation or overexpression of the named gene
Resource: http://www.ncbi.nlm.nih.gov/geo/

Up-regulated or higher (274):
4930555G01Rik, A130014H13Rik, Aaas, Abitram, Actg2, Agfg1, Ahcyl2, Airn, Akr1a1, Alad, Alg3, Alkbh6, Angptl2, Anxa5, Arhgap20, Atp5f1b, Atp5f1d, Atp5if1, Atp5mc1, Atp5mk, Atxn10, AW112010, B2m, Babam2, Bacc1,
Banf1, BC005685, BC021614, Bcl2a1a, Bcl3, Bmyc, Bpifa2, Bscl2, Bzw2, Ca6, Calr, Capg, Casp8, Ccnd2, Ccr8, Cd2, Cd27, Cd37, Cd38, Cd3e, Cd3g, Cd81, Cd82, Cd83, Cdca7,
Cdk2ap1, Cdk2ap2, Cdk4, Cfl1, Chchd10, Cish, Cln6, Coro2a, Cox6c, Cox7b, Cox8a, Csnk2b, Cst7, Ctla4, Ctsw, Cuta, Cxcl10, Cyba, Dad1, Dbi, Dctd, Ddx1, Dusp1, Dym, Ecm1,
Edem1, Eef1a1, Egr2, Eif4a1, Eif5a, Elob, Emd, Eno1, Erg28, Ergic1, Ergic3, Fis1, Foxp3, Gabarap, Gapdh, Rgs16, Glrx, Gm10340, Gm10406, Gm10409, Gm10481, Gm10653, Gm12070, Gm2237, Gm2897,
Gm3002, Gm3020, Gm3095, Gm3173, Gm3264, Gm3373, Gm3500, Gm3636, Gm3696, Gm4956, Gm5177, Gm5523, Gm5796, Gm6682, Gm6981, Gm8580, Gpr52, Gpr83, Grina, Gstp1, H2-K1, H2-Q7, H2ac10, H2ac23, H2ac7,
H2az1, H2bc13, H2bc7, H3c10, H3c11, H3c13, H3c14, H3c2, H3c3, H3c6, H3f3b, Hadh, Hdac1, Hdac3, Hif1a, HIST1H2AP, Hsbp1, Idh3g, Ift20, Igsf23, Ikzf2, Il1r2, Il21r, Il2ra, Il2rb,
Il2rg, Irf1, Isg20, Itgal, Itgb8, Izumo1r, Krtcap2, Lat, Lck, Lgals9, Lrrc32, Ly6a, Ly6e, Mdfic, Mif, Mir684-1, Naa10, Naa60, Nabp2, Ndufb4, Ndufs7, Ndufs8, Nkg7, Nlrc5, Myc,
Nutf2, P2rx7, Pa2g4, Pcna, Pdcd1, Pde6d, Penk, Pfn1, Pigu, Plp2, Pmepa1, Ppia, Ppp2r1a, Prkca, Prol1, Psenen, Psmb2, Psmb3, Psme1, Ptprcap, Rac2, Rbm3, Rel, Rgs1, Rgs10,
Rln3, Rnaset2a, Rpl10, Rpl10a, Rpl21, Rpl29, Rpl36a, Rpp38, Rps2, Rps26, Rtn3, Scamp3, Scgb2b26, Scgb2b27, Septin9, Sh3bgrl3, Shisa5, Slc14a1, Slc25a3, Slc25a5, Slc3a2, Slc50a1, Slc9a8, Slc9a9, Snu13,
Sod1, Mucl2, Srm, Ssbp2, Stat1, Sting1, Stk39, Sumo2, Susd2, Syngr2, Taf9b, Tank, Tap1, Tecr, Tespa1, Thy1, Tigit, Tnfrsf18, Tnfrsf4, Tnfrsf9, Tox, Trappc1, Trav3-3, Trav3n-3, Trav4d-4,
Trgv6, Trir, Trmt112, Trp53, Trp53i11, Tspan31, Tuba1b, Tuba1c, Tuba4a, Tubb5, Txn1, Uba1, Ubb-ps, Ubl5, Ubl7, Ucp2, Uxt, Vps25, Wdr82, Wdr83os, Xist, Zdhhc4, Zfp36l1, Zmiz2

Down-regulated or lower (326):
9930111J21Rik2, A530021J07Rik, Acp5, Actb, Actg1, Add3, Adgre5, Akna, Akt3, Arhgap15, Arhgap45, Arhgdib, Arhgef18, Arid1a, Arih1, Arpc5, Atp1b1, Atp1b3, Atp2b1, Atp6-ps, Atp6v1d, AY036118, B930036N10Rik, Bin2, Btg1,
Btg2, C1galt1, Calm1, Canx, Capza1, Ccl5, Ccng1, Ccr7, Cct4, Cd28, Cd4, Cd53, Cd69, Cd7, Cdc25b, Cdc42, Cdc42se1, Cdc42se2, Cdkn1b, Chic2, Chordc1, Cited2, Cldn25, Clec2d, Clint1,
Cmah, Cmip, Cnn2, Ccr4, Cnot6l, Cox7c-ps1, Cpt1a, Crebbp, Crip1, Crlf3, Crtc3, Ctsc, Cxcr4, Cyb5r4, Cyria, Cytip, Cyth3, Dapl1, Ddx5, Dgka, Dnaja1, Dock11, Dock2, Dpysl2, Dusp11,
Dusp7, Dynll1, Eef2, Eeig1, Ehd3, Eif3e, Elovl5, Emb, Ep300, Epb41, Esyt2, Ets1, F2rl1, Fam117b, Fam177a2, Fam78a, Fli1, Flna, Fmnl1, Fxyd5, Gdpd3, Gimap3, Gimap4, Gimap6, Glud1,
Gm5148, Gm5431, Gm6793, Gmfg, Gpr183, Gramd1a, Gramd2b, Gvin2, Gvin4, Hipk2, Hnrnpa3, Hnrnpf, Hspa8, Icos, Id2, Ifi203, Ifi208, Ifi209, Ifi27l2a, Ifngr1, Ikzf1, Il17ra, Il18r1, Il6ra, Il6st,
Il7r, Iqgap2, Itga4, Itga6, Itgb1, Itgb3, Itpkb, Jak1, Jun, Klf2, Klf3, Klf6, Klhl24, Klhl6, Lbr, Lef1, Lgals1, Lnpep, Lsp1, Lypla1, Maml2, Mela, Mir703, Mob3a, Mrtfa,
Ms4a4b, Ms4a4c, Msn, mt-Co2, Myh9, Myo1f, Myo1g, Naca, Nfatc3, Nfe2l2, Niban1, Cnp, Nrp1, Nsd3, Nt5e, Orai2, Paip1, Pak2, Pdcd4, Pdcd6ip, Pde2a, Pdlim1, Peds1, Peli1, Pgap1,
Phf20l1, Pik3r5, Pitpna, Pnrc2, Ppp1ca, Ppp1cc, Ppp2ca, Ppp2r5a, Prelid1, Prkcq, Prkx, Prrc2b, Psme2b, Pten, Ptp4a2, Ptprc, Rab10, Rabac1, Rap1b, Rasa3, Rasgrp2, Rassf2, Rbm39, Resf1, Retreg1,
Rflnb, Ripor2, Rmrp, Rn18s, Rn28s1, Rn7sk, Rnf125, Rnf38, Rnu12, Rnu2-10, Rny3, Rpl17, Rpl18, Rpl18a, Rpl19, Rpl27a, Rpl34-ps1, Rpl35a, Rpl37, Rpl39, Rpl4, Rpl5, Rpl7, Rpl8, Rplp0,
Rprl3, Rps10, Rps11, Rps16-ps2, Rps20, Rps23, Rps24, Rps27rt, Rps28, Rps29, Rps3a1, Rps5, Rps6, Rps6ka3, Rps9, Runx3, S100a10, S100a11, S100a4, S1pr1, Samhd1, Satb1, Sdcbp, Selenop, Sell,
Selplg, Sla, Serinc3, Serp1, Sesn1, Setx, Sh2d3c, Sh3bgrl, Sipa1, Slamf6, Slc38a2, Slfn1, Slfn2, Smc4, Smchd1, Snora3, Snora44, Snora52, Snora73a, Snora73b, Snora7a, Snord104, Snord116, Snord118, Snord14d,
Snord32a, Snord3a, Snord49b, Snord57, Snord73b, Snord82, Snrpb2, Sntb1, Sqstm1, Add1, Srgn, Srp54c, Srpk1, Srsf3, Ssh2, St8sia6, Stk10, Stk17b, Stk24, Stk4, Tagap, Tagln2, Tbl1x, Tcf7, Tent5c,
Tgfbr2, Tmed1, Tmed7, Tmem254, Tmem50a, Tmem71, Tmem9b, Tmsb10, Tmsb4x, Tpm4, Tpr, Tprg1l, Tpt1, Trat1, Trip12, Trp53inp1, Tsc22d3, Txnip, Ubc, Ube2h, Ube2k, Ugcg, Wasf2, Wdr26, Ywhab,
Zfp36l2

Gene set: Pten KO mouse GSE60057 sample 2317
Study: GSE60057
